Abca1 OE mouse GSE5496 sample 216
Mus musculus, Enrichr library Gene Perturbations from GEO

Study: GSE5496
Set type: genes differentially expressed after knockdown, knockout, mutation or overexpression of the named gene
Resource: http://www.ncbi.nlm.nih.gov/geo/

Up-regulated or higher (330):
1810055G02Rik, Aass, Abcg5, Aco2, Acox2, Adh1, Adh5, Agmat, Agt, Ahcy, Akr1a1, Akr1d1, Aldh1a7, Aldh1b1, Aldh1l1, Amy2a4, Angptl3, Apoa4, Apoa5, Apob, Apoc1, Apoc3, Apof, Apol9b, Por,
Arg1, Arl6ip1, Asl, Tat, Atp5me, Atp5pd, Atp5pf, AW112010, Azgp1, B2m, Bbox1, Bhmt, Bhmt2, Bst2, C1qa, C1ra, C1s1, C4b, C4bp, C9, Ca3, Capns1, Cat, Cav1, Cd1d1,
Cd47, Cd5l, Cdhr5, Cdkn1a, Cdo1, Cers2, Ces1g, Ces2a, Cfhr1, Cfi, Chpt1, Cideb, Cisd1, Clec4f, Cmbl, Col18a1, Cox5a, Cox6b1, Cp, Cpn2, Cps1, Csf1r, Cth, Ctsb, Ctsc,
Ctsd, Ctsh, Ctsl, Ctss, Ctsz, Cyp27a1, Cyp2a12, Cyp2a5, Cyp2b10, Cyp2c54, Cyp2d10, Cyp2d22, Cyp2d9, Cyp2f2, Cyp3a11, Cyp3a25, Cyp4a10, Cyp4a12a, Cyp4a14, Cyp4f15, Cyp8b1, Dcxr, Ddit4, Ddt, Dmbt1,
Dmgdh, Gpt, Ei24, Eif4a2, Eno1b, Ephx1, Ero1a, Esd, F10, F12, F9, Fah, Fau, Fbp1, Fdx1, Fkbp5, Fmo1, Fmo5, Fpgs, Ftcd, G0s2, Gabarapl1, Gapdh, Gc, Gbp3,
Gbp6, Gcsh, Ghitm, Gldc, Gm10335, Gm13430, Gm16374, Gm3150, Gm3579, Gm4076, Gne, Gnmt, Gns, Got1, Gpam, Gpld1, Grn, Gsk3a, Gsta2, Gstp1, Gucd1, H2-D1, H2-K1, H2-Q10, H2-Q6,
H2-Q7, H2-T22, H2-T23, Hacd3, Hal, Hamp, Hc, Herpud1, Hgd, Hgfac, Hhex, Hibadh, Higd1c, Hpn, Hsd11b1, Hsd17b10, Hsd17b11, Hsp90ab1, Hspa8, Hspb1, Hspe1, Ifi47, Ifih1, Ifit1, Ifit3,
Ifitm2, Ifitm3, Igkv6-23, Igtp, Iigp1, Inhca, Inpp5j, Insig2, Irf7, Irgm1, Irgm2, Iscu, Itih3, Itm2b, Ivns1abp, Iyd, Khk, Klf15, Klf9, Kmo, Lamp1, Lap3, Laptm4a, Lgals3bp, Lgals9,
LOC630855, Lpin1, Ly6a, Lyz1, Lyz2, Gck, MARC2, Mbl2, Mbnl1, Mknk2, Moxd1, Mpc1, Mpc2, Mpeg1, Msra, Mtarc1, Psap, Mug1, Mug3-ps, N4bp2l1, Nampt, Ncoa4-ps, Ndufa13, Ndufs3, Ndufv2,
Ninj1, Nnt, Npc2, Hrg, Oas1a, Oasl1, Oasl2, Oaz1, Osbpl1a, P4hb, Paics, Parp12, Parp14, Parp9, Pbld2, Pcbd1, Pck1, Pex11a, Pex16, Pfkfb1, Pgrmc1, Phlda1, Picalm, Pigr, Plac8,
Ppa1, Prnp, Proc, Prodh, Prpsap1, Psmb8, Ptges3, Pxmp2, Rbpms2, Reep6, Retreg1, Retsat, Rida, Rnf149, Rpl17-ps9, Rpl31-ps17, Rps23, Rsad2, Rtp4, Sds, Sco2, Sdc4, Sdhb, Sec14l2, Selenbp1,
Selenof, Selenop, Sema4g, Sephs2, Serpina3m, Serpinf1, Serping1, Sfxn1, Shisa5, Slc22a7, Slc25a15, Slc25a22, Slc25a3, Slc25a47, Slc2a2, Slc37a4, Slc38a3, Slc40a1, Slco1a4, Sod2, St3gal5, Stard5, Tcim, Tdo2, Tff1,
Tgtp1, Thrsp, Tma7, Tmbim6, Tmem150a, Tmem205, Tmem243, Tmsb4x, Tmt1a, Tomm40, Tor1aip2, Trim25, U2af2, Ugdh, Ugt2a3, Ugt2b5, Uox, Upp2, Uqcrc1, Uqcrc2, Uqcrfs1, Uroc1, Uros, Usp18, Usp2,
Vdac1, Vdac2, Vsig4, Wfdc21, Zfand6

Down-regulated or lower (270):
Orm1, Creld2, Rps3, Serpinc1, Nudt7, Erdr1x, Mat1a, Ugt2b34, Hsd3b7, Rdh9, Slc27a2, Eef2, Gm16409, Cdc123, Hsd3b5, Cyb5a, Acadsb, Tram1, Sult1a1, Hao1, Lcn2, Slc35d1, Pzp2, Fads2, Tst,
Acsm1, Aacs, Gm10709, Serpina3n, Lect2, Rpl4, Eif5a, Cyp2c23, Pygl, Bhlhe40, Pdia3, Adh4, Cox6a1, Bdh1, C8a, Sc5d, Hax1, Sucla2, Nsfl1c, C2, Adipor2, Entpd4, Abcd3, Acaa2, Abcb4,
Sdhd, Prdx1, Tmem147, Pdia6, Pnpla7, Eef1a1, G6pc1, Aldob, Cyp7b1, Steap4, Fgl1, Sec24d, Apcs, Slc25a13, Hbb-b1, Tuba4a, Mup7, Acsl5, Serpind1, H2bc4, Igfbp1, Etfb, Upb1, Ostc, Fads1,
Mfhas1, Mlxipl, Pank1, Hspa5, Rpl7, GM19420, Rplp0, Apoa2, Ssr3, Ubr5, Cxcl12, Rps2, Alb, Igfbp2, Slc10a1, Rpl39, Afm, Gm13363, Rps6-ps4, Aldh1a1, Ahsg, Serpina1c, Comt, Morf4l2, Acad11,
Cyp1a2, Vps28, Fermt2, Rpl7a, Sod1, Dnajb9, Rpl28, Plin2, Ppib, Scd1, Mid1ip1, Hp, Rpl5, Fgg, Cyp2c37, Ddx50, Pnp, Fga, Pon1, Saa4, Ptma, Calr, Fh1, Phb2, Akr1c12,
Cbfb, Mbl1, Clptm1l, Reln, Ces1c, Ttpa, Cdc50b, Ambp, Itih2, Manf, H1f2, Noct, Gys2, Rpl14, Gm10268, Hspd1, Pcbp1, Pcnp, Xbp1, Aqp9, Lifr, Eci2, Chdh, Plg, Rpl15,
C8b, Saa2, Hmgn1, Fgb, Rpl10, Srp9, Rps27a, Apoe, Qdpr, Dnajb11, Saa1, Hsp90b1, Rnase4, Rps26, GM3601, Rpl27a, Ces3b, Cyb5b, Pdia5, Tsc22d1, LOC100503721, Tm9sf2, Vcp, Eif4a1, Dbi,
Oat, Serpina1b, Glud1, Ugt2b1, Serpina1a, Fabp1, Pdha1, Cyp2c68, Itih4, Dhrs4, Aadat, Slc35b1, Cd302, Rpl13, Ebp, Edf1, Tm7sf2, Vps26a, Preb, Dhrs1, Elovl6, Cxcl1, Elovl5, H2bc13, Lrpprc,
Csrp2, Acaa1b, Cox4i1, Txndc5, Rps16-ps2, St6gal1, Inmt, Sec23b, Slc22a30, Stmp1, Gjb2, Acox1, Errfi1, Alas1, Slc41a2, Hpd, Chchd10, Haao, 3930401B19Rik, F2, Akr1c6, Serpina10, Agxt, Rack1, Tpt1,
Tspan31, Asgr1, Nat8, C3, Rps10, Cpn1, Ubc, Krt18, Ugt2b38, Rgn, Glul, Ehhadh, Cyp2j5, Atp5mk, Msmo1, Acadm, Abcb11, Igfbp4, Nrep, Ttr, Hpx, Scp2, Pdcd4, Mup10, Actg1,
Sucnr1, Lrg1, 1200015M12Rik, Fn1, Dpyd, Kyat3, Fasn, Ang, Apoa1, Atp5mc3, Mgst1, Rpl6, Idi1, Serp1, Ldha, Apon, Rpl13a, Chchd2, Aadac, Trf
